Organism: Homo sapiens
Source: Harmonizome dataset LINCS L1000 CMAP CRISPR Knockout Consensus Signatures
Set type: gene perturbation
Association: gene-gene associations by differential expression of gene A following perturbation of gene B
Measurement: gene expression by L1000 assay

Increased expression (250):
ISG15, IFIT1, IFI44L, MX1, TUBB2A, ASS1, ATF3, RSAD2, IFI44, H2BC12, ABHD3, GOLM1, SELENOP, IFI27, GNAS, TCTA, EGR1, TENT5A, IFITM1, USP18, TSPAN7, H1-0, RTN2, OAS2, CHAC1,
DYNLL1, TPD52, CHGB, IFIT3, HSPA1A, REG1A, H1-2, IFITM3, ZG16, IFI6, HERC6, OAS1, ASNS, ABAT, XAF1, IRF9, PMAIP1, RIGI, OLFML2A, DDIT3, AGR2, STK26, SLC26A3, IFIT2, OASL,
ANK2, H2AC6, GULP1, CA2, MEN1, GAL, MTUS1, ARID4B, CAB39, SC5D, SPATS2L, IFIH1, PLVAP, TUBB2B, DDX60, CXCR4, CTNNAL1, HACD3, GEM, CLCA1, CD99, SLC38A1, H2BC5, SERPINB8, LPIN1,
NIBAN1, GADD45A, IGFBP5, H2BC9, REG3A, NPTN, THSD7A, MARCHF7, EGR2, MAPK6, OAS3, IRF7, BAG2, ZNF281, SSX1, UBL3, ZNF43, AKAP8L, NBEA, SLC30A1, TPBG, XIC, FZD7, FAM117A, OLFM4,
ITM2C, WT1, LCP1, RGS16, KLF9, ANKRD10, F13A1, CPE, ZFPM2, HERC5, CXCL10, BAZ2A, ISG20, CXCL11, ARHGAP44, DNAJA3, TTC39A, TNIP1, AHCYL2, MYO1B, SLC3A2, KLF4, BRD4, KCTD5, PDGFRL,
RHOBTB3, EPB41L3, PPL, FAF2, HIRA, ADAMTS5, GCG, NEAT1, TRIM36, TXNDC9, CRABP2, UBE2J1, CTH, DCLK1, SIRT3, CITED2, PLAU, FKBP11, WASL, FGF13, PRDX2, CFB, SYT1, CREB1, MARCHF6,
RHOB, RREB1, KLF7, DLD, BEX1, NIT1, LRRFIP1, PDE8A, ATP6V1C1, PLS1, GARS1, CHN1, SLC7A8, TMEM135, PMM2, CHMP5, NEFM, TENM1, CLCA4, ENPP2, MX2, RAP2C, REG1B, AGT, ATP8A1,
SERPINF1, LGALS3BP, TMOD1, GAS7, MFAP4, PDGFD, KLF6, OXA1L, ZEB1, AMPH, BACH1, RAD23B, GSE1, MFAP5, ELP1, ADCY9, FAM110B, SLC7A11, MID1IP1, IFRD1, ANKRD12, SETD5, EGR3, ABL1, TENM3,
TMEM131, IGSF1, IFITM2, GFPT1, RNF6, SLC16A1, QPCT, SPINK2, ST6GALNAC2, CGRRF1, KLF2, MOSPD1, ATAD2, TRANK1, ZBTB35, FRS2, PAN2, BST2, RCAN2, FNBP1, TNFAIP6, RIPK2, LIMA1, LPAR1, SCG5,
PEG3, H2BC21, GPA33, LYST, ARMCX3, RRAGD, GUCA2A, EIF5B, S100A14, SLC7A5, SENP6, GALNT12, PPP4R3A, PTP4A1, IFI35, BAZ2B, SMPDL3A, PRSS8, HSPH1, NR3C2, ALDH1A2, OSR2, LYRM2, CHP1, SEPTIN6

Decreased expression (250):
KRT7, S100A8, SRGN, NEBL, PCNA, LYZ, UPK1B, ADD3, XPNPEP1, ALCAM, AMIGO2, NNMT, NTS, ID1, GPX2, SDC1, SERPINB5, PLK1, TRIM29, EFEMP1, BMP6, FASN, BGN, PAPSS2, PPBP,
BHLHE41, TCN1, ADIRF, CSTA, SERPINE2, ENO2, AGTR1, TSPO, S100A9, PBX1, SLPI, CDK14, PXMP2, ADGRG6, KRT17, CXCL9, CLIC3, PTHLH, FCN3, ZNF185, MME, KCNN4, ID4, BCL2A1, ELF3,
MSLN, GPX1, TNS3, GUCY2C, KRT14, SLC6A8, C7, PPP1R3C, MAP3K5, LTBP2, PHLDA1, TPM2, CAV2, FABP4, ASRGL1, HCLS1, MAST4, TIMP4, HOPX, PRKD1, GNPTAB, CYBB, SCD, KAZN, RARRES1,
SPINT2, NPR3, FERMT1, DCXR, AKR7A2, PIP, PODXL, WNT5A, LTA4H, CHRDL1, FPR1, FZD10, HTRA1, ID3, NXT1, ANO1, KRT23, CDH2, RFNG, AK4, GPX4, IGFBP4, S100A12, MNAT1, MGP,
TOR3A, LBH, AKR1C3, TAGLN, CD14, VCAN, GSTO1, SNRPB, MPZL2, CCNB1, CA9, DKK1, SLC47A1, CSF2RB, RIN2, TMEM160, APOL1, SLC22A3, CCDC85B, RAB11FIP1, P3H2, PRKCA, OXTR, SIVA1, ACTA2,
LIMCH1, MMRN1, COLEC11, RAB4A, TM4SF1, DLX5, CRIM1, RRAS2, FMO2, SFTPD, NEDD9, RASSF2, CD59, MANSC1, TKTL1, NIT2, PDGFRA, PLXNA1, HMGCR, LGR5, POGLUT2, AP3M2, SCRG1, COPS7A, ITGBL1,
F3, PLPP2, SPCS3, ANOS1, NRIP3, KRT15, NTRK2, SERPINB9, THBS1, NETO2, KRT13, BHMT, ENG, PYGB, GZMB, SPARC, ERG28, SCGB1A1, IVNS1ABP, SCNN1A, CYP4B1, CYBA, PSCA, PRSS21, HS3ST1,
CX3CR1, SAC3D1, CHST1, SMARCD2, DGKZ, MYH10, FAM107A, FOLR1, TOR1A, EYA2, LOC105375355, FAM162A, DDHD2, BAMBI, STOM, RAB15, TMEM47, C2CD5, PGM1, SEPHS1, CCNB2, TMEM134, CETN2, HGD, SFTPA2,
TLR4, CLU, RIPK4, NSDHL, PPARG, SLC1A1, BASP1, MUC16, MARCO, DUOX1, SPRR3, HSD11B1, E2F2, NAV2, BNIP3L, CDK2AP2, TRAPPC3, FARP1, FNTA, FABP7, FDPS, SEC61A1, PIR, SREBF1, CDKN1B,
SLCO1B3, CYB5A, FBN2, WFDC1, AKR1A1, KCNJ15, PRKCQ, WWC1, RGS4, QKI, LSM7, CCR2, IKBKB, ERAP2, NPDC1, LAMB1, ABCG1, CYP1B1, MCUB, PAFAH1B3, LYPLA1, PLLP, APMAP, SH3YL1, RRBP1

Gene list: DAPK3
death-associated protein kinase 3. Death-associated protein kinase 3 (DAPK3) induces morphological changes in apoptosis when overexpressed in mammalian cells. These results suggest that DAPK3 may play a role in the induction of apoptosis. [provided by RefSeq, Jul 2008] (NCBI Entrez Gene Database, 1613)
Link: https://ncbi.nlm.nih.gov/gene/1613
